GSE199606_1_v_7_csf2_mouse
Mus musculus (genes given as human orthologs), Harmonizome dataset RummaGEO Gene Perturbation Signatures

ko 0h lung sex female strain c57bl/6n untreated time (h) 0 csf2ra / cells vs ko 4h lung sex female strain c57bl/6n treated ricin time (h) 4 csf2ra / cells (RummaGEO, )

Study: GSE199606
Link: https://rummageo.com/term-search?q=GSE199606
Set type: gene perturbation
Association: gene-gene perturbation associations by differential expression of genes across RNA-seq samples from NCBI GEO
Measurement: gene expression by RNA-seq

Increased expression (25):
CAMK2D, FLRT3, PKD2L1, FGG, MCTP1, HS3ST1, IER3, ANGPTL4, NCK1, CSNK1A1, UCP2, BRME1, PNPLA2, ATF6, RND1, UBR5, MED13L, TMEM140, ADGRL4, PDCD10, FNBP1L, IGF2BP2, FBXO38, ITGB6, ARL8A

Decreased expression (44):
- ADGRA2 (adhesion G protein-coupled receptor A2)
- C12orf71 (chromosome 12 open reading frame 71)
- CATSPERH (catsper channel auxiliary subunit eta)
- COL6A3 (collagen type VI alpha 3 chain)
- CRTAP (cartilage associated protein)
- DACT3 (dishevelled binding antagonist of beta catenin 3)
- DISP2 (dispatched RND transporter family member 2)
- DPY30 (dpy-30 histone methyltransferase complex regulatory subunit)
- DRD1 (dopamine receptor D1)
- ELOB (elongin B)
- EMP3 (epithelial membrane protein 3 (MAM blood group))
- EPHB6 (EPH receptor B6)
- FKBP11 (FKBP prolyl isomerase 11)
- GATC (glutamyl-tRNA amidotransferase subunit C)
- GHDC (GH3 domain containing)
- GLMP (glycosylated lysosomal membrane protein)
- HSPA2 (heat shock protein family A (Hsp70) member 2)
- IGSF10 (immunoglobulin superfamily member 10)
- KLF4 (KLF transcription factor 4)
- KRT28 (keratin 28)
- MGAT1 (alpha-1,3-mannosyl-glycoprotein 2-beta-N-acetylglucosaminyltransferase)
- MISP3 (MISP family member 3)
- MRPL12 (mitochondrial ribosomal protein L12)
- NKAIN1 (sodium/potassium transporting ATPase interacting 1)
- NREP (neuronal regeneration related protein)
- NUDT3 (nudix hydrolase 3)
- PARK7 (Parkinsonism associated deglycase)
- PIGQ (phosphatidylinositol glycan anchor biosynthesis class Q)
- PLBD2 (phospholipase B domain containing 2)
- POFUT2 (protein O-fucosyltransferase 2)
- POLE4 (DNA polymerase epsilon 4, accessory subunit)
- RIOX1 (ribosomal oxygenase 1)
- RRAS (RAS related)
- SDC3 (syndecan 3)
- SEMA3A (semaphorin 3A)
- SETBP1 (SET binding protein 1)
- SLC25A1 (solute carrier family 25 member 1)
- SLC27A3 (solute carrier family 27 member 3)
- SLC5A5 (solute carrier family 5 member 5)
- SMAD6 (SMAD family member 6)
- SMIM22 (small integral membrane protein 22)
- TECR (trans-2,3-enoyl-CoA reductase)
- TUBB (tubulin beta class I)
- ZC3HAV1L (ZC3HAV1 like)
